Organism: Homo sapiens
Source: Enrichr library Sciplex Drug Perturbation Signatures 2025
Set type: genes differentially expressed after treatment with a drug or compound
Resource: https://jaspar.elixir.no/

Up-regulated or higher (500):
LRMDA, AFTPH, NKTR, LOC102724023, SOS1, TMEM65, TANC1, PCDHB16, SPATS2, TRIO, TCP11L1, FCGBP, MMAB, ST6GAL1, KAT6A, RBFOX3, HDAC8, MAGI2, HEATR5A, ITPA, PSAT1, PRPF6, UNC13A, RIN3, MYO1D,
STAT5B, ARHGAP9, NFAT5, ERC1, NAPEPLD, MAPKAP1, DIAPH2, GDF15, WASL, PHYKPL, AAK1, FTO, SLC38A1, LMTK2, MSI2, MYO6, MTHFD1L, GABARAPL1, ITCH, ZNF518A, PIK3C2A, KANK1, TTC28, CAMK2D, HIF1A,
FHIT, CUL3, EXT1, SSH2, SOS2, KLF7, ZFAND5, RDH10, ARHGEF28, DIS3L, ABCC4, MAP4K3, FUT8, TMED8, LARP4B, LDLRAD4, USP54, NBR1, FOXN3, INPP4B, MLLT3, AKR1B1, PHF21A, CLMN, YIPF4,
NT5C2, SREBF1, DIP2C, PTGS2, TNPO3, SYT1, PTPN3, LPP, VRK2, MBD5, PATJ, SLMAP, DUSP4, CELSR2, EGFR, INVS, CACNA2D1, GPRC5A, GPX2, ANKIB1, SYNJ2, USPL1, SEMA3C, HIP1, SLC23A1,
IQCJ-SCHIP1, MAP2K1, RAB2B, ITGAV, APBB2, KIAA0319L, PTGR1, PMEPA1, PON2, UTY, PLCB1, NF1, YARS1, TOM1L1, SETBP1, GNA13, MUC5B, HEATR5B, LITAF, BMPR1A, CDK6, LIMA1, NEDD4, AK3, DST,
GPHN, BMERB1, MUC13, RICTOR, GFPT1, CDC27, CYFIP1, SESTD1, EXOC4, SQSTM1, CERS6, HMGCS1, MYCBP2, BCAS1, ABI2, RNF220, MDFIC, KLHDC10, HORMAD1, FRY, TMEM41B, NSRP1, ARHGAP5, VPS8, TM9SF3,
RNF149, SLC38A2, AUTS2, RIOK3, VPS54, THOC2, PANK3, LGSN, RBMS1, ETFA, RALGAPA1, ERC2, PLS3, TNFRSF10B, NDUFS1, SLC39A11, SNAP29, CYTH3, FRMD5, CNNM2, LTBP1, CABIN1, DENND5A, FOSL1, PAIP2,
ZNF609, ARHGAP18, ZSWIM7, MACROD2, CPNE8, PTPRM, EFNA5, SRPK2, STYXL1, DOCK4, MPRIP, DNAAF9, BCAS3, ZNF302, SIPA1L1, ADCY9, ARFGEF2, FEZ2, PSD3, PNPLA8, IDH1, MAP3K10, ABTB2, MON2, NSMCE2,
COBLL1, WDFY2, NGLY1, SMG6, COP1, CP, NR4A2, NOVA1, AGO3, FOCAD, FBXL17, NR1D2, ATAD2B, GOLGB1, RAB1A, HAGH, ACYP2, KLHL24, TCF12, VASP, GNAS, CACNB2, MYO5A, PKN1, UBR5,
FGD4, IDI1, MBD4, GPR157, PRKN, P3H2, LRRK2, ENSA, SNX9, NR4A1, DGKH, KLHL8, ITGA2, ANKRD28, NINL, BBX, TIGAR, LAMB1, DDX3X, SERPINE1, DNASE2, USP34, PDK4, CNNM1, PTPRK,
FBXO33, LHFPL2, NQO1, AVPI1, TMTC2, WWOX, ZNF251, RNF19A, KIAA0319, EIF2S2, MARK3, ATP1B1, NRG1, GPC6, ANK3, PLOD2, NEMF, PEAK1, TMED10, PHF20, TPD52L1, RAB11FIP3, EML2, GNAQ, FAF2,
SERINC5, FYCO1, ORC4, EHBP1, UBE2Q2, TAX1BP1, PTPRJ, SEL1L3, THEM4, RFX2, CYP24A1, SEL1L, GPATCH8, GARRE1, USP33, CEACAM1, PLPP3, LRP5, IRAK2, SLA2, WDPCP, ARHGEF12, TTBK2, ABLIM1, TGIF1,
ZFP90, MAP4K4, GNA12, RMND5B, FBXL20, RNF115, PROSER2, DYNC2I1, SLC2A13, MKLN1, TSEN2, EPB41L4A, RNGTT, RFX7, PRKCH, TNFRSF21, CUX1, CD55, LINGO2, EAPP, MAP3K13, RBM47, FNDC3B, BCL2L13, ALPK1,
TPM1, SPAST, APP, KDM5B, MGLL, CHGB, PDXK, TACC1, IQGAP2, ERCC1, TTL, TNRC6B, UBXN7, GCNT3, PER2, UBE3C, DMXL2, UACA, TPM4, MBTD1, PCED1B, PACS1, MAP4, NUMB, R3HDM2,
LPGAT1, PARD3, TBC1D4, LAMB3, BASP1, RPS6KA3, MBNL1, RNF145, GPCPD1, DYRK1A, NOSTRIN, MIPOL1, CHCHD3, PITPNM2, BAZ2B, PDE8A, NBEA, NR4A3, ANAPC16, IGF2BP2, TM4SF18, ARL15, OSBPL9, ARF4, DHX32,
ARHGEF3, CAMKMT, SYT17, LRP1B, UGDH, MDM2, SMIM14, SLC35F3, STAT3, BLTP3A, SPATA6L, FMNL2, DNAH14, ZCCHC7, OGDH, TBC1D8, TM4SF20, ZMYM4, UBASH3B, UBE2H, RALGPS2, RORA, RBM39, CERT1, NPAS2,
TULP3, CLIP4, TPM3, CNTN1, CDYL, NR5A2, CLIP2, THSD7A, CDK5RAP2, PPP1R12B, CDK19, ANKRD44, MNAT1, KCNT2, NR6A1, LGALS12, PLCB4, PLPP1, CCDC57, TNFSF15, ZMYND8, SMURF2, PSME4, ZFAND6, N4BP2L2,
SOCS4, SPATS2L, RAPH1, HIPK2, IRS2, CNTNAP3, PCSK6, SCAI, GLIS3, ITGB5, ANKRD27, SMC5, ITPR2, REL, ARHGAP26, KANSL3, TRPC1, PI4KA, AGTPBP1, SPIDR, ABCC3, SH3KBP1, IGF1R, PLCXD3, EPS8,
LYPLA1, ZNF33A, PAQR5, DUSP5, PIKFYVE, FOXP1, ARFGEF3, TXNRD1, POC1B, FBXL2, KLF6, FRS2, PTBP3, FOXO1, CYSTM1, OPHN1, SETX, IPO9, ZBTB20, XIAP, CACNA1D, MOSMO, UIMC1, MAP3K1, GLS2,
VMP1, WWP1, FAM120A, BICRAL, BMPR1B, WDR59, ALG13, ROBO1, B4GALT1, PPARG, SUGP2, ERRFI1, SUPT20H, AKT3, TNS3, AGO4, TOM1L2, PCNX2, ASH2L, JMJD1C, INPP5B, RAB2A, CD59, FRMD3, GIT2

Down-regulated or lower (500):
AATF, ABCC1, ABCC2, ABL2, ABR, ABTB3, ACACA, ACACB, ACADVL, ACBD5, ACOD1, ACTG1, ACTN4, ADCY8, ADNP, AGAP1, AGR2, AHCY, AIMP2, AKAP12, AKAP9, AKR1B10, AKR1C1, AKR1C2, AKR1C3,
ALDH1A1, ALDH3A1, ALDH3B1, ALDH9A1, ANKFY1, ANP32A, ANP32B, ANXA2, ANXA4, AOPEP, AP2S1, APLP2, ARHGAP11B, ARHGAP35, ARHGDIA, ARID4B, ASCC1, ASPH, ATAD2, ATE1, ATL2, ATP2A2, ATP2B1, ATP5F1B, ATP8B1,
B4GALT5, BAZ1B, BIN3, BIRC6, BLVRB, BRAF, BRCA1, BRIP1, BRWD3, BZW2, CA12, CALR, CAMSAP2, CANX, CAPNS1, CAPRIN1, CASK, CBX3, CCDC88A, CCNI, CCT3, CCT4, CDC42BPB, CDK12, CEACAM6,
CELF1, CEMIP, CEMIP2, CENPB, CENPF, CENPK, CENPP, CEP128, CHST11, CLASP2, CLDN2, CLIP1, CLPTM1, CLTC, CMIP, CMSS1, CNOT2, COL5A2, COX5A, COXFA4, CRK, CRYBG3, CSDE1, CSNK1A1, CTCF,
CTDSPL2, DCAF6, DCAF7, DCBLD2, DDX50, DDX52, DDX56, DENND5B, DHDDS, DHX57, DLGAP3, DOCK1, DOCK5, DPP8, DSG2, DSPP, DYNC1H1, ECPAS, ECT2, EDF1, EEF1A1, EEF2, EGLN1, EIF2AK3, EIF3A,
EIF3H, EIF4G1, EIF5AL1, ELF2, ELOF1, ELOVL6, ENO1, EPHX1, ERBB3, ETV5, ETV6, EVA1C, EYA4, FADS2, FAF1, FAM222B, FANCA, FANCC, FANCI, FBXO16, FIGN, FLNA, FN1, FNBP4, FRYL,
FTH1, FTL, FUS, GABRB3, GALNT10, GAPDH, GDI2, GNB1, GNPDA1, GPR39, GPS1, GSPT1, GTF2F2, GTF3C4, H2AZ2, H4C3, HACD3, HADHA, HDAC2, HDGF, HDLBP, HECTD4, HELZ, HNRNPA2B1, HNRNPC,
HNRNPU, HNRNPUL1, HP1BP3, HPCAL1, HSP90AA1, HSP90B1, HSPA4, HSPA5, HUWE1, IER5L, IGF2BP3, IGFBP4, IGSF11, IMMP2L, IQGAP1, ISG20L2, JUP, KARS1, KDELR1, KDM2A, KHSRP, KIF18B, KIF4A, KMT2D, KMT2E,
KPNA4, KPNA6, KPNB1, KRT18, KRT8, KRT81, KTN1, KYNU, LAMA5, LAMC1, LARGE1, LARP1, LDHA, LETMD1, LIMD1, LIN9, LMNA, LOC112694756, LPAR1, LRIF1, LRPPRC, LRRFIP1, MAML3, MAP1B, MAP2K4,
MAP7, MARK2, MCFD2, MCM4, MCM8, MCU, MED13L, MELK, MGST1, MICU1, MISP, MKI67, MKNK2, MLEC, MLXIP, MORC4, MPG, MRPL13, MRPS27, MTA3, MTCL1, MTDH, MTUS1, MUC5AC, MUSK,
MYADM, MYH10, MYL6, MYO19, MYO1E, NAP1L1, NBAS, NCAPD2, NCBP3, NCOA2, NCOR1, NDUFS4, NEB, NEDD4L, NFE2L1, NFX1, NIN, NLK, NOL10, NOP2, NOTCH3, NPRL3, NR2F2, NRCAM, NRP1,
NSD3, NUCKS1, NUMA1, NUP107, NUP62, NUP88, NUP98, OSBPL8, OSMR, P3H4, P4HB, PA2G4, PAFAH1B1, PAICS, PAPSS1, PBX1, PCDH9, PCYOX1, PDE10A, PDE1C, PDE4B, PDE4D, PDE7B, PDIA3, PDIA6,
PDLIM5, PDXDC1, PDZD8, PFN1, PHACTR4, PHGDH, PIAS1, PKM, PKN2, PLCH1, PLD3, PLD5, PLEC, PLEKHA7, PM20D1, PMM2, POLR1A, POTEF, PPDPF, PPIB, PPM1B, PPM1G, PPP1CB, PPP1R12A, PPP2R2A,
PPP3CA, PPP6R3, PRKCA, PRKCE, PRKDC, PRNP, PRPF40A, PRR11, PRRC2B, PSIP1, PTBP1, PTGES2, PTMS, PTPN11, PTPRF, RAB10, RAB40B, RAD21, RARS1, RBM3, RDX, RECQL, REV3L, REXO2, ROCK2,
RPL10A, RPL12, RPL13A, RPL15, RPL18, RPL19, RPL23, RPL23A, RPL27, RPL28, RPL29, RPL3, RPL31, RPL32, RPL37, RPL37A, RPL4, RPL7A, RPL7L1, RPL8, RPLP0, RPLP1, RPN2, RPS12, RPS14,
RPS19, RPS2, RPS23, RPS24, RPS3, RPS4X, RPS5, RPS6, RPS7, RRBP1, RSL24D1, RTN4, S100A10, SAE1, SAP130, SCAMP2, SCARB1, SCD, SEC31A, SEPTIN6, SEPTIN9, SETD5, SF3B1, SFPQ, SHANK2,
SHTN1, SIK3, SIPA1L3, SKA2, SLC12A2, SLC17A5, SLC22A3, SLC25A12, SLC25A13, SLC6A6, SLC7A11, SLX4IP, SMAD6, SMARCAD1, SMCHD1, SMG1, SMIM44, SMOX, SMYD3, SNX5, SPTBN1, SRBD1, SRC, SRRM2, SSR1,
SSR2, ST3GAL3, STAU1, STIP1, STK32B, STON2, SUCLG2, SUZ12, SVIL, SYNE2, TACC2, TADA2A, TAF3, TALDO1, TBC1D22A, TBCD, TBK1, TESC, TFCP2, TGFBR2, TIMELESS, TKT, TLN1, TM4SF1, TMOD3,
TMSB10, TNPO1, TOP1, TOP2A, TPI1, TPR, TPX2, TRAPPC12, TRIM28, TRIP12, TSPAN4, TUBA1B, TUBB, TUBB4B, TUFM, U2SURP, UBA2, UBB, UBE2D2, UBE2D3, UBE2G1, UBE2R2, UBL4A, UBTF, UGGT1,
UPF3B, USP37, USP48, VCAN, VCP, VDAC2, VEZT, VIM, VPS72, VTA1, WDR44, WWTR1, XPO1, XRCC5, XXYLT1, YME1L1, YWHAE, ZC3HC1, ZDHHC17, ZFHX3, ZFP36L2, ZNF367, ZNRF1, ZNRF3, ZSWIM6

Gene set: A549 TAZEMETOSTAT 100NM 72H
